Perturbed factor: TP53 (DataSet_01_175)
Organism: Homo sapiens
Source: KnockTF
Method: differential expression after knockdown or knockout of a transcription factor or cofactor; direction is not given

Most changed genes, in the source's order (500):
ACMSD, CSNK1A1P1, CRCT1, RASGRP1, FAM151A, LOC100128554, RFX6, PSG2, CCDC89, GOLT1A, COLEC11, LOC400654, SPINK1, SPZ1, OR5P2, HTR2C, BCO2, LORICRIN, SLAIN1, KLK5, NLRP4, CACNA1S, AKR1C4, PPP1R14A, CNTN5,
PLCZ1, SP5, LOC338963, TTC29, KRT81, PCK1, FGF20, CNGA4, IGSF5, DLX6, KCNA2, OPALIN, SELL, TCIM, CYP4F8, CCL8, HHATL, C1orf162, CRYGB, CCR2, CCL21, APLNR, CHST6, CREB3L1, PDZD9,
SNAI3, CCDC102B, ASTN1, SCN1A, ERMN, CABCOCO1, PPFIBP2, SLC13A5, FSTL5, PON3, GPR174, HOATZ, PLA2G4D, CNTNAP5, ODAPH, KRTAP3-2, PDILT, LRRN1, RAG2, SCN3A, CDH9, LOC100131691, SPEM2, SLC4A10, TEX14,
IFNG, HSF5, GDAP1L1, SCGB1A1, GYPC, MYH2, PDCL2, TRIL, NF1, ROPN1B, SMCO1, CD72, GPC5, BEGAIN, ZNF646, DSC1, MYF5, PNPLA5, MINAR1, CD200, CD40LG, GABRR3, ARHGAP36, MMP21, TAS2R39,
C16orf78, IL2, SEMA3E, DEFB122, NEUROD4, KLHDC8A, RFPL1S, PRR19, EDN2, CLCA4, KIRREL2, NECAB1, EBI3, CRACR2B, OLFML2B, LOC400891, F2RL3, MS4A12, CLCA1, MYADML2, SLCO6A1, CALHM3, FAM187B, NUDT9P1, FZD10,
FEV, CBY3, LOC285419, NOP53, GPR17, MTHFD1L, STAG3, UGT2B17, C6, KRT27, BEND5, KCNN2, DLL4, CD177, LALBA, MYOT, CBS, H2BC14, CDH20, TCF24, TEX44, KRT80, C16orf54, DNM1P35, CLIC3,
SGCA, SIT1, ARC, SLC12A5, APOH, P2RX1, AQP1, VPREB1, MSI1, OR2F2, YPEL4, TP53, IDI2, FAM3B, PYGM, DCLK3, ENTREP2, P2RY13, NMUR2, ADAM6, TLCD4, LEFTY1, FAM131B, CDX1, LOC574538,
FAM9C, SYT14, GPR171, CASQ1, GGT1, GNG13, DLX6-AS1, CES4A, PLPP4, FCAMR, HS3ST5, CD3E, MLXIPL, HDC, CBLL2, LOC340017, C20orf144, CA9, HOXD11, MUC16, RADIL, GAPDHS, MYEOV, DNAI3, ELMO1,
DPEP2, ZNF154, SLC6A9, SLCO5A1, FREY1, TYROBP, SERPINB9, LINC01587, CPNE5, LTF, KLF1, MOS, GAS2, RBFOX3, DPY19L2P3, SMTNL1, BTNL2, IQUB, ATP6V0A4, LINC02915, CDH5, SELENBP1, TAS2R40, TDRD6, CCL1,
GNAT3, C20orf96, ONECUT1, IP6K3, HTR1F, NKX2-2, TULP2, HSPB2, CRISP3, KCTD16, PRM3, CEBPA, DCAF4L2, RNF208, WFDC12, INPP5D, RARRES1, CA5A, CASS4, OLFML1, OR2C3, LOC100130331, GRIA4, MEOX1, KCNJ11,
HOXC12, CCDC102A, TNFRSF10C, TRIM31, PLA1A, SERPINA6, R3HDML, PEBP4, TSPAN2, SERPINA10, DYDC1, PYDC1, BSN, MC5R, KCNH6, AGBL1, CCR4, PLEKHA7, POU2AF2, BST2, GC, UNC5A, MAB21L2, KIAA0319, KCNG4,
ANKRD7, EPHX3, ZIC5, CYP4F22, AK5, SPATC1, GDF15, H3C11, POU5F1P4, SMPD3, RPTN, PELI2, TMPRSS12, LOC339807, KRTAP2-1, OR1D5, CXCL9, TEX28, LMAN1L, LILRA2, CRYGC, VSIG10L, TTPA, ANGPTL1, RAB37,
CLCNKB, UGT1A1, SP7, LRRC3, QPRT, TRH, FIGLA, C14orf180, LINGO1, CSF1R, POMC, ANKRD45, KRT79, IL3, DYNLRB2, IQCF6, ADCY5, KITLG, CFAP126, HSPB9, IL21, TBX21, RBM34, CSRP3, LY6D,
CHRNA1, GLP2R, LOC145474, MIR194-2, KNCN, ASS1, DCD, PRDM12, LTC4S, TSGA10IP, ATP6V1G2, SSPOP, LOC148709, GPR19, PPBP, LGALS12, GJA8, COL9A3, BTLA, NFE2, DLX5, SIGLEC5, CRTAM, ENPP7, SOHLH1,
CRYBA4, ADARB2, LRRC31, TMED6, CCL7, BHLHE23, RAET1E, PTPRH, MMP17, COL6A3, CD2, GPR35, GPR150, RAB4B, UMOD, SLC17A8, C1QTNF2, KRTAP3-3, OXGR1, CHAT, PHGR1, SEC31B, ZBTB42, FAM124B, JDP2,
GPR158, SDSL, CCR7, IGSF9B, KCNB2, CLDN17, ABCG8, GARIN5B, HSD11B2, TMEM190, AGXT, TAS2R5, ADGRD1, SPMIP6, KANK4, PLCL1, CYP2A7, MCF2L2, KIR3DL3, ADGRF5, MEPE, STH, GUCY2F, CIMAP1D, DLEU2L,
LGSN, RDH12, CCDC160, EDN3, SPMAP1, IRGC, GRB7, NLRP14, NPTX2, SNHG28, KRT19P2, FAM178B, CDH10, TTR, PPFIA4, SEMG2, MGC45800, LOC100129935, INHBB, ANKRD30A, ADCK5, PHYHD1, TGM7, TAGLN, CDA,
TMPRSS11E, DPEP3, KIAA0408, UGT2B4, MDM2, OR51B4, IDO1, CCDC140, GDF2, LY6S-AS1, CDH12, EYS, GRP, FXYD7, CDC14C, ENHO, GLS2, CFAP57, LOC440173, PEG3-AS1, GBP4, RHPN2, PLSCR4, ITIH3, RPGRIP1,
ZPBP, SLC5A10, PLGLB2, ZNF732, LBP, ATXN3L, CFHR5, ARID5A, INTS4P1, THSD7B, INSYN2A, CLEC4E, CHRM2, LPL, SYN3, SYNGR3, RAD21L1, CD207, NXNL1, EPHX2, TAC1, LRRN4, DOCK2, FYB2, KRT1,
C1orf220, CWH43, LOC1720, KAAG1, LOC643733, CRP, RDH16, LOX, SLAMF7, LINC02877, UTS2R, SYT13, FPR2, RYR1, CSF2RB, FSCB, IGFL2, MYL9, LINC01553, ZC3H11D, SLC22A8, ADAM2, ZCWPW1, LSAMP, C1QA
